LJP006 MCF10A 3H-OSI-027-10
Homo sapiens, Enrichr library LINCS L1000 Chem Pert

Set type: genes differentially expressed after treatment with a drug or compound
Resource: https://clue.io/

Up-regulated or higher (50):
AMDHD2, AUTS2, CCP110, CD55, CDKN1B, CDKN1C, CLCN4, COL11A1, COL5A2, CYFIP2, DACT1, DKK1, DMD, EFEMP1, EPHB3, FOXN3, FZD7, GALNT2, GREM1, H2AC6, HMOX1, IKBKE, KIF2C, LAGE3, LIMCH1,
LOX, LXN, MTCL1, NAMPT, NEFL, NPTX1, PAX6, PLCB4, PTCH1, RARRES1, SAP30, SNAP25, SORL1, SOX4, SPOCK1, SYNE2, SYNGR3, TBL1XR1, TCN1, TFF3, TSC22D3, TSPAN8, UCHL1, VCAN, ZNF185

Down-regulated or lower (33):
- A2M (alpha-2-macroglobulin)
- AGT (angiotensinogen)
- APOC1 (apolipoprotein C1)
- BCHE (butyrylcholinesterase)
- CA2 (carbonic anhydrase 2)
- CAPG (capping actin protein, gelsolin like)
- CAV1 (caveolin 1)
- CCDC86 (coiled-coil domain containing 86)
- CPB1 (carboxypeptidase B1)
- CPM (carboxypeptidase M)
- CRABP2 (cellular retinoic acid binding protein 2)
- EGR1 (early growth response 1)
- ENPP2 (ectonucleotide pyrophosphatase/phosphodiesterase 2)
- ESR1 (estrogen receptor 1)
- GBP1 (guanylate binding protein 1)
- GPNMB (glycoprotein nmb)
- HMGCS1 (3-hydroxy-3-methylglutaryl-CoA synthase 1)
- HPGD (15-hydroxyprostaglandin dehydrogenase)
- IKZF1 (IKAROS family zinc finger 1)
- ISOC1 (isochorismatase domain containing 1)
- ITGA4 (integrin subunit alpha 4)
- LGALS3BP (galectin 3 binding protein)
- LUC7L3 (LUC7 like 3 pre-mRNA splicing factor)
- MAT2A (methionine adenosyltransferase 2A)
- PODXL (podocalyxin like)
- PPP1R3C (protein phosphatase 1 regulatory subunit 3C)
- PTPRK (protein tyrosine phosphatase receptor type K)
- RGS5 (regulator of G protein signaling 5)
- RHOH (ras homolog family member H)
- SERPINB2 (serpin family B member 2)
- SFN (stratifin)
- TBC1D9 (TBC1 domain family member 9)
- ZBED2 (zinc finger BED-type containing 2)
